Gene list: Plicamycin_NCI-H1792
Species: Homo sapiens
Database: Harmonizome dataset Tahoe Therapeutics Tahoe 100M Perturbation Atlas
Description: Plicamycin perturbation in NCI-H1792 cell line (Tahoe Therapeutics)
Set type: drug perturbation
Association: gene-drug perturbation associations by differential expression of gene following drug perturbation
Measurement: gene expression by RNA-seq

Increased expression (100):
HSP90B1, PCBP2, NAMPT, HSPA5, HSP90AB1, GOLGA4, PTMA, FAM13A, GPRC5A, SOD2, SMAD3, AKAP12, OGA, HNRNPA1, KDM2A, CANX, HIF1A, PABPC1, BASP1, KDM3A, UBA6, CTNND1, NGLY1, NPM1, ERO1A,
HSPD1, SPAG9, RBM39, PDK3, KMT2C, ENO1, APP, ESYT2, EEF2, MYH9, DSCAM, AKAP9, HELZ, P4HA1, MARCHF6, RIOK3, CSDE1, PRRC2C, VIM, XPO1, PJA2, PDIA4, UBR5, EIF1, RPS12,
ITCH, ATP13A3, MT2A, USP3, MYOF, ZNF292, FHIP1A, ANXA1, WAC, FBXL13, SRP54, CALR, TPR, GARS1, PPP2R2A, WDR45B, RNF145, ELP2, DDIT4, TAF1D, NAP1L1, MATR3, PIK3C2A, RPLP0, PDIA6,
SETD5, SUCO, EIF3B, RB1CC1, TRIO, COG5, FLNB, RUNX1, ELL2, SERPINE1, RSRC2, SEPTIN2, SBF2, MXI1, YBX1, RAB8B, PRELID2, TAF15, RBPJ, USP37, RICTOR, DNAJC5, SET, NPEPPS, UGCG

Decreased expression (100):
- PDE4D (phosphodiesterase 4D)
- FN1 (fibronectin 1)
- GAPDH (glyceraldehyde-3-phosphate dehydrogenase)
- GLCCI1 (glucocorticoid induced 1)
- CAMK1D (calcium/calmodulin dependent protein kinase ID)
- NRG1 (neuregulin 1)
- DPYD (dihydropyrimidine dehydrogenase)
- PITPNC1 (phosphatidylinositol transfer protein cytoplasmic 1)
- CDH13 (cadherin 13)
- ITPR1 (inositol 1,4,5-trisphosphate receptor type 1)
- HMGA2 (high mobility group AT-hook 2)
- SDK1 (sidekick cell adhesion molecule 1)
- SIPA1L1 (signal induced proliferation associated 1 like 1)
- IGFBP3 (insulin like growth factor binding protein 3)
- CD44 (CD44 molecule (IN blood group))
- CD55 (CD55 molecule (Cromer blood group))
- MAGI2 (membrane associated guanylate kinase, WW and PDZ domain containing 2)
- AGAP1 (ArfGAP with GTPase domain, ankyrin repeat and PH domain 1)
- NHS (NHS actin remodeling regulator)
- TIMP1 (TIMP metallopeptidase inhibitor 1)
- NRP1 (neuropilin 1)
- SERPINE2 (serpin family E member 2)
- ANTXR2 (ANTXR cell adhesion molecule 2)
- LOX (lysyl oxidase)
- PTPN12 (protein tyrosine phosphatase non-receptor type 12)
- OSMR (oncostatin M receptor)
- PSD3 (pleckstrin and Sec7 domain containing 3)
- CLMP (CXADR like cell adhesion molecule)
- MTSS1 (MTSS I-BAR domain containing 1)
- MSRB3 (methionine sulfoxide reductase B3)
- MAML3 (mastermind like transcriptional coactivator 3)
- NTN4 (netrin 4)
- TFPI2 (tissue factor pathway inhibitor 2)
- EGR1 (early growth response 1)
- APBB2 (amyloid beta precursor protein binding family B member 2)
- EDIL3 (EGF like and discoidin domains 3)
- SRGAP1 (SLIT-ROBO Rho GTPase activating protein 1)
- SEMA3A (semaphorin 3A)
- GLIS3 (GLIS family zinc finger 3)
- ANKRD28 (ankyrin repeat domain 28)
- RAI14 (retinoic acid induced 14)
- EFNA5 (ephrin A5)
- ITGA2 (integrin subunit alpha 2)
- IMMP2L (inner mitochondrial membrane peptidase subunit 2)
- IFI44L (interferon induced protein 44 like)
- EXT1 (exostosin glycosyltransferase 1)
- LTBP1 (latent transforming growth factor beta binding protein 1)
- TRPS1 (transcriptional repressor GATA binding 1)
- GPC6 (glypican 6)
- LRMDA (leucine rich melanocyte differentiation associated)
- TMSB10 (thymosin beta 10)
- RASAL2 (RAS protein activator like 2)
- PHLDA1 (pleckstrin homology like domain family A member 1)
- ABCA1 (ATP binding cassette subfamily A member 1)
- STXBP5 (syntaxin binding protein 5)
- ZNF804A (zinc finger protein 804A)
- WLS (Wnt ligand secretion mediator)
- AADAC (arylacetamide deacetylase)
- CDK14 (cyclin dependent kinase 14)
- SYT1 (synaptotagmin 1)
- LOC102724023 (glutamine amidotransferase class 1 domain containing 3B)
- PRRX1 (paired related homeobox 1)
- BMPR2 (bone morphogenetic protein receptor type 2)
- HIPK2 (homeodomain interacting protein kinase 2)
- IFI6 (interferon alpha inducible protein 6)
- RABGEF1 (RAB guanine nucleotide exchange factor 1)
- RNF213 (ring finger protein 213)
- CUX1 (cut like homeobox 1)
- DST (dystonin)
- DIAPH2 (diaphanous related formin 2)
- ZEB2 (zinc finger E-box binding homeobox 2)
- BMERB1 (bMERB domain containing 1)
- LHFPL2 (LHFPL tetraspan subfamily member 2)
- FBN1 (fibrillin 1)
- NAV1 (neuron navigator 1)
- MX2 (MX dynamin like GTPase 2)
- CYP1B1 (cytochrome P450 family 1 subfamily B member 1)
- ATG7 (autophagy related 7)
- MECOM (MDS1 and EVI1 complex locus)
- MYC (MYC proto-oncogene, bHLH transcription factor)
- KYNU (kynureninase)
- RAD51B (RAD51 paralog B)
- ANXA10 (annexin A10)
- SVIL (supervillin)
- VRK2 (VRK serine/threonine kinase 2)
- ETV6 (ETS variant transcription factor 6)
- GFPT2 (glutamine--fructose-6-phosphate transaminase 2)
- IL1B (interleukin 1 beta)
- AKAP13 (A-kinase anchoring protein 13)
- ERN1 (endoplasmic reticulum to nucleus signaling 1)
- STC1 (stanniocalcin 1)
- ARL4C (ARF like GTPase 4C)
- HS2ST1 (heparan sulfate 2-O-sulfotransferase 1)
- GNB1 (G protein subunit beta 1)
- FTH1 (ferritin heavy chain 1)
- CSGALNACT1 (chondroitin sulfate N-acetylgalactosaminyltransferase 1)
- CLIC4 (CLIC family member 4)
- RASSF8 (Ras association domain family member 8)
- PALM2AKAP2 (PALM2 and AKAP2 fusion)
- DNER (delta/notch like EGF repeat containing)
